Organism: Homo sapiens
Source: Enrichr library LINCS L1000 Chem Pert
Set type: genes differentially expressed after treatment with a drug or compound
Resource: https://clue.io/

Up-regulated or higher (24):
NOP16, UTP14A, ARHGAP28, HNF4G, UBE3B, ACKR4, HSP90B1, SH3BP5, NREP, CYP51A1, BSPRY, PTK2B, PHGDH, SYNGR3, CD44, ATXN10, DMWD, AMDHD2, EPOR, IGHM, FDFT1, POLG2, ZNF586, BCLAF1

Down-regulated or lower (26):
ARHGAP35, NRTN, CDC14A, CSGALNACT2, CRB1, PPID, HAX1, SLC29A1, ADAM17, ADK, AK2, DHX38, L1CAM, ADA, CLN5, PTPN13, FBLN2, KAZALD1, ABCE1, IL22RA1, INTS9, ARL3, CTTN, NRSN2, PLEKHH3,
CASP10

Set: CPC006 HCC515 6H-mw-a1-12-10.0
